FOXJ2 (DataSet_03_088)
Homo sapiens, KnockTF

Method: differential expression after knockdown or knockout of a transcription factor or cofactor; direction is not given

Most changed genes, in the source's order (500):
FGF13, NFKBIZ, NELL2, HMCN1, IFI44L, PCSK2, H4C8, SCUBE2, AGR3, ORC1, ASCL1, H2AC8, PSMB8, H3C6, IGF1R, AKR1C3, H2AC6, CXCR4, IFI44, BST2, HPDL, BLNK, ELOVL2, C6orf141, LRP8,
ADAM2, CLIC3, PCP4, KLK6, CTF1, KCNE4, KAT2B, TFF3, CDX2, N4BP3, CHAC1, FHL1, H2AC17, GDAP1, APOD, CCDC86, H1-2, CDCA7L, ANKRA2, PNMA6A, SLC7A11, DSCR8, UGDH, ATP8B2, MARCKS,
RLN2, VAV3, LOC644656, FOXA3, YPEL3, FABP5, LMNB1, ENPP5, ID2, SGMS1, DDX5, P2RY6, CPLX1, RBL2, NALF2, ISLR2, POLQ, TRIM16, PCDH8, BBS12, GABBR2, CALB2, RILPL2, IFI6, ATP2B4,
TIPARP, TMEM151A, PRPF39, CDC6, ZNF776, SCIN, LNX1, TPST1, ERC2, RBM4, RAMP3, TXNDC16, STING1, KLK11, NDRG4, NANOS1, IFT20, RWDD3, CGREF1, H2BC17, PGLYRP2, ADCY8, LRFN2, CCNG2, IRF2,
CHST8, SASH1, EMX1, INSIG2, PADI3, SPDYA, TOPORS, MLLT11, COL3A1, NEBL, AQP5, H3-3A, TCF19, PLA2G4F, RRAGB, RNF183, RPP25, TRIM21, H2BC4, FSIP1, P2RX5, PSENEN, PCDHB2, TMEM150C, SAA3P,
CALCR, KLHDC3, IGFALS, SIDT1, LOC100289230, NANP, YPEL5, USP20, ABCC5, COL4A5, DSP, SULF1, LAD1, MYBL2, CMPK2, BNIPL, DNM1, ZBTB6, IFI27, SPTA1, NKG7, GBP3, GRB14, SH3BGRL, KRCC1,
CHCHD10, CCR3, MME, TMEM64, MAGEA10, CYP11B2, CTBS, PARM1, C14orf132, SYBU, GOLGA7B, AGAP4, SNORA21, LENG8, CREB3L4, NIPSNAP3A, UGT2B15, DYNC2LI1, BIK, ZNF596, RASAL3, NCEH1, FJX1, BEX4, PMM2,
RPS27L, LRRC3, BEX2, ZNF782, LOC100289473, AIFM3, BKGD, ELAPOR1, PIGV, SNX16, DLST, ANKRD36B, CHIC2, CPE, OPHN1, CCR7, WASF1, NFKB1, H2BC5, TRIM47, TPST2, KRT3, TMC1, FKBP5, UBQLNL,
SLC26A9, GCA, RAB27B, SIDT2, FLRT3, PKIB, FLNA, FRAT1, FAAH2, FUT1, SHPRH, DHX33, TUBA4A, ZNF154, COX17, UBE2QL1, IPO4, PTGER2, SLC16A6, PDYN, NUS1, MAP2, UBE2L6, PDGFRB, SLITRK6,
FZD6, CNMD, LINGO1, MAP3K12, CCT6B, SPAG4, SOX21, GARS1, BLMH, SPHKAP, AHRR, GPR87, FOXA1, RRS1, ZNF331, CLCF1, ANP32E, VRTN, SLC75A1, PRSS16, SLC7A5, ZBTB41, CA11, WDR47, C12orf76,
PRPS2, ARNT2, LHX1, ZMAT1, AMN1, CCNP, SLC1A1, GDPD1, SPATA16, RGS22, TCF15, PPRC1, CAV1, C9orf78, PXDN, GNG13, MIR34A, BYSL, IRAK1, ZNF628, CRLF3, PNRC2, KRT83, NR1D2, MITD1,
SPIN2A, ACY1, ZNF185, SLC16A2, SEMA3C, EGR2, MAP7D1, CCNJL, LOC283335, PPP3CA-DT, RTP4, CELA1, LOC100133315, BDKRB1, DPY19L1P1, GALNT7, GDAP1L1, GEMIN5, CBR1, SEPSECS, FXYD5, PLEKHF2, ELSPBP1, TUBB6, CCDC126,
EMILIN3, ALX3, MTCP1, GLCE, MX2, SAT1, ABCA12, RBM39, SCUBE1, SEPTIN1, FAIM, TTYH3, QSER1, SPOCK1, FAM169BP, SRM, ZNF558, TMEM45A, ARPC4, SNRNP27, TPK1, IRF9, HMGN5, ADAMTS1, ADAMTSL2,
TIGD2, NR4A2, MSI1, FOXO4, CD14, GNGT1, PEX13, RAB2B, ADISSP, PAQR6, SPATA31H1, H4C5, CCDC63, FLJ30679, DERA, LY6D, CHRNA5, FKBP6, DYNLRB2, HSPB9, TNFSF10, H2BC21, EVPL, GZMM, MBOAT1,
AMELX, SH3D19, SLC22A12, FAM24A, PRKAG3, MX1, IMPA2, H2AC14, BSG, YARS1, ZBTB25, AMD1, RPL37A, CASKIN2, LCLAT1, TRMT6, SULT2B1, BNIP3L, CCDC142, SYNGR3, PKIA, UNC5D, FXYD7, YKT6, UBE2E2,
HGC6.3, ENC1, KLC2, ELP2, BEND3, PUDP, TRIM52, PGM2L1, TXNIP, RPL38, TSPYL4, JPH1, MEIG1, WNT2B, TOB2, SOX2, ZNF618, GYS1, TMEM97, ZNF526, STIL, THRB, FAM107B, FOXRED2, AADAT,
PGGHG, CYP4F11, SOX3, FAM13B, NPTX2, GCNT3, MYEOV, PKDCC, ING4, MEGF9, MMP26, PLEKHA4, EFNA5, C17orf100, TOB1, LCP1, PSAT1, LYSMD2, SIGMAR1, MTX3, H3C2, MCM2, ARHGEF4, PTGES, FCRLB,
C20orf96, RPS6KA1, BACE2, MAP3K14, PMP22, TLE2, PRR12, GNAZ, HHEX, LOC155060, KRT81, RTN4R, GABARAPL2, MIX23, CUL4B, PUS7, ABCE1, ZNF35, IGSF21, GBP2, FAM3D, USF1, HBM, C1QTNF6, NUDT18,
RFTN1, DYNLL2, DHRS2, YTHDC2, SAC3D1, HOXA7, RAD54B, DONSON, CSTPP1, STOX2, CRYBB2, FDXACB1, PRPF8, SAMD9, RBPMS2, GALNT6, SEMA3B, FHL3, GPR143, FANK1, TEX44, TUBG1, DCUN1D2, C1orf50, C15orf40,
STC2, OR3A3, TMEM154, KLHDC9, BCL2L2, EFCAB7, NFKBIE, SOX9, KCTD18, TRIP6, DTL, RIN1, PSMB9, PBLD, MCM3, NRIP3, ZNF367, CNOT12, FA2H, IQCC, MTPN, GJA1, ETAA1, SLC22A15, THTPA
